ATP11B
Homo sapiens, Harmonizome dataset LINCS L1000 CMAP CRISPR Knockout Consensus Signatures

ATPase, class VI, type 11B. P-type ATPases, such as ATP11B, are phosphorylated in their intermediate state and drive uphill transport of ions across membranes. Several subfamilies of P-type ATPases have been identified. One subfamily transports heavy metal ions, such as Cu(2+) or Cd(2+). Another subfamily transports non-heavy metal ions, such as H(+), Na(+), K(+), or Ca(+). A third subfamily transports amphipaths, such as phosphatidylserine.[supplied by OMIM, Feb 2005] (NCBI Entrez Gene Database, 23200)

Link: https://ncbi.nlm.nih.gov/gene/23200
Set type: gene perturbation
Association: gene-gene associations by differential expression of gene A following perturbation of gene B
Measurement: gene expression by L1000 assay

Increased expression (250):
ZNF395, SLC38A1, FGG, DNAJA3, STEAP3, S100A8, LTF, PEG10, TUBA4A, HACD1, CYP1B1, SLC5A6, AKR1C2, CFB, SOX9, RTN2, HS2ST1, BASP1, SCD, PRKAR2B, L1CAM, ACTN1, CHI3L1, TMEM158, CRISP3,
FOLR1, PCP4, TNNT1, TGFBI, NEFH, CHKB, KCNK3, SIK1, MB, TRIB3, AKR1C1, CA2, CERK, OBSL1, TPM4, NMU, NAMPT, NUSAP1, NR2F1, TRIB2, TMPRSS4, PLIN2, SRD5A1, PPM1H, TMEM45A,
CXCL12, MAMLD1, ACADVL, PTP4A3, PYCR1, GEM, PAFAH1B1, IDH2, CHST15, SLC25A13, ELN, H2AZ2, DGKD, CD36, S100A4, TGFB1, PRKCZ, PHACTR2, KAZN, SCG5, ATP2A3, BCAT2, DSE, CHI3L2, CKM,
SLC24A3, AZGP1, CD44, PDGFC, GET1, APMAP, FCER1A, COQ8A, PFKM, RFX5, FLNA, CYB561, GSE1, ADIPOQ, TYMP, TAX1BP3, EHBP1, CRLF1, NELL2, FADS1, PKM, SLC2A3, PRDX2, CTPS1, ORM1,
ACTA1, DES, FASN, AKAP8L, NXN, CLGN, ZFP36L1, ESYT1, RRM2, P4HB, SSX2IP, CP, SHB, DPYSL2, PPP1R1A, ALDH3A2, GOT1, ARNT2, SORBS1, CDR2L, CHERP, CCP110, RERE, JUNB, ITGB7,
LUM, INPP5A, SOD2, SORBS2, ADARB1, NADK, PLXNB2, ARG2, CDC20, ZNF512B, CX3CR1, ERBB4, MFF, STARD7, NDST1, INSIG1, GDPD5, ENO3, SDHB, LRRC47, EEF1A2, MEST, DMXL2, DLX2, PRKCB,
PEA15, MN1, ABCB6, CEMIP, STMN2, THY1, COL9A2, PRUNE2, RNF44, SLPI, KLK6, CEBPD, FAM168B, ZBTB18, CDC7, PPP1R3C, PEG3, PTGER3, IGFBP5, TES, ETFB, C1R, LOX, PDLIM7, RXRA,
MGAT4B, AHSG, RHOB, AGT, HERC2, SYNDIG1, RAB13, ADCY1, RUFY1, CDA, PLIN1, STC1, BEX1, ORC1, SLC35E2B, COL6A3, IL10RA, ID1, CEBPB, NCAPD2, UGDH, ACO2, ZNF467, ODC1, TLN1,
HOOK2, PPL, APOB, FGB, MLEC, EPHB6, CLIC3, RHOD, CCL19, CFD, GZMK, LRRC8D, IL7R, DUSP1, BIK, CELSR2, VWA1, FHOD3, TPD52L2, MMD, FGA, PNMA2, SLN, FABP6, RCAN2,
KIF1B, OXSR1, SEZ6L2, CBS, LTBP1, PRKACA, PRSS8, TTLL12, LRPPRC, KIAA0513, UROD, MAEA, HMGB3, PIK3CD, FTH1, CLU, APOA1, ALB, SUB1, DBN1, CCN3, FHL1, TGM2, TENT4A, NPY1R

Decreased expression (249):
IFI27, MATN2, ATP11B, S100A10, SMAD3, RGS5, CXCL14, NTRK2, MNAT1, PLS3, MGP, HOXB7, CXCL8, ANOS1, RNASE1, TMEM100, GAPDH, MTUS1, MMP12, HSPA1A, TCN1, LSM5, BMP2, HEY1, CEACAM5,
IGFBP2, ABCG2, ERAP2, RPL36, CCN2, PTHLH, TFF3, AOC1, HLA-DRA, FXYD3, MAOA, FXR1, CXCL1, ACP5, LAMC2, SPARCL1, TP63, ARHGDIB, HOPX, CCL18, PTPRZ1, MALL, CFH, CXCL6, GPR137B,
F2RL1, FAR2, XIC, ALDH1A3, PCSK5, SRPX2, NUDT4, EDNRB, KLF5, BCHE, CAST, HAPLN1, CALML4, SAT1, CD99, DSG3, FABP5, GLUL, CEACAM7, TXN, MMP10, AHNAK, NR3C2, SPRY2, CYP3A5,
NEDD9, HOXA5, ALDH5A1, CALCOCO2, FCGBP, SPRR3, KCTD12, XPO7, KRT13, CXCL5, CD81, KRT20, CEACAM6, SLC4A4, KLF6, BAMBI, GSTA4, MT1X, IFIT1, CLCA4, TSPAN1, FOXO1, LGALS4, RPL36AL, HLA-DPA1,
ARL4A, OXTR, ECI2, SERPINB4, VNN1, AP2B1, ANXA1, SI, MRPS30, EFEMP1, PCTP, AQP1, HOMER1, IL33R, MAFB, ADIRF, SERPINB5, SPRR1B, NES, MSN, BPGM, NAT1, GSTA1, ALDOB, IGF1R,
AGR2, CYP4B1, BCL2A1, SLC26A3, PDGFRA, SASH1, PLAT, COL2A1, AKAP12, LXN, CSRP2, S100A11, IFI16, GPA33, CD9, MYLIP, OLFM4, PALLD, FBP1, HLA-DRB1, SPON1, TBCA, TMT1A, SLC6A14, PSMD10,
MCOLN1, SPATS2L, HCLS1, KLF4, CLIC5, HPGD, ALOX15B, FBL, POLR1D, ANO1, CHMP2A, SORBS3, SERINC5, LY6D, NSA2, REEP5, P4HA2, CLDN8, SDC2, MUC2, GLDC, ALDH1A1, ATP10B, PPFIBP2, SAP18,
SLC15A2, FERMT1, PIR, IKBKE, PHLPP1, PLGRKT, NRN1, CD93, MORC4, EDN3, CLEC11A, PDLIM1, TPRKB, TMEM176B, CPQ, LEFTY1, SERPINB6, MBNL2, EPS8, EEF1D, CDC45, GJA1, DUOX2, JAM3, CFDP1,
ENTPD3, KCNN2, EIF1AY, C1QB, AQP4, IGBP1, SPINK1, SMS, SOD1, CTSE, EIF3H, AMMECR1, GSTP1, SLC27A2, MEX3C, UPK1B, IPO7, BMP7, HOXB6, NXT2, CYB5R2, KCNJ15, HEPH, LRRFIP1, EGFR,
SNRPD1, EMP2, ARHGEF6, CCL13, IRF7, GADD45B, GPX2, HERC5, MAST4, EIF3F, SNTB2, CYP4F3, SFTPA2, GYPC, SGK1, FGFR1, CD163, GIMAP4, ARPP19, FGFBP1, SELE, MRPL42, HOXA1, PSMD11
